Gene set: LJP006 LNCAP 24H-mitoxantrone-10
Species: Homo sapiens
Database: Enrichr library LINCS L1000 Chem Pert
Set type: genes differentially expressed after treatment with a drug or compound
Resource: https://clue.io/

Up-regulated or higher (89):
A2M AAMDC ADD3 AGL ALDH5A1 AQP1 AQP9 AREG ARPC1B BST2 CD36 CD46 CD74 CDH11 CFB CHI3L1 COL18A1 COL1A2 COL6A3 CP CPB1 CRABP2 CTTN DPYSL3 ECM1
EPCAM EPHX1 FABP4 FGFR3 FOLR1 FOS FOSB FST G0S2 GMPR GPM6A GSTP1 GUK1 HLA-A HLA-B HLA-C HLA-G ID4 IFI16 IFI27 IFITM1 IGFBP7 ISG15 ISYNA1 ITGBL1
LAPTM5 LRRC17 MMP1 MSLN MSN MYLK NEBL NPIPB3 NQO2 NR4A2 NUCB1 OSBPL10 P4HTM PEA15 PECAM1 PLBD1 PRKAR2B PRSS21 PTGS1 PTN RGCC RGS5 RRAGD SCNN1A SERPING1
SH3BGRL SLC14A1 SLC1A1 SPARC TARBP1 TBC1D9B THBS2 THY1 TIMP3 TMEM176B TNFRSF21 TPM4 TPP1 TRIB2

Down-regulated or lower (95):
- ABCF3 (ATP binding cassette subfamily F member 3)
- ABL1 (ABL proto-oncogene 1, non-receptor tyrosine kinase)
- ACKR3 (atypical chemokine receptor 3)
- ADNP (activity dependent neuroprotector homeobox)
- ARHGEF3 (Rho guanine nucleotide exchange factor 3)
- ATP1B1 (ATPase Na+/K+ transporting subunit beta 1)
- ATP6V1B2 (ATPase H+ transporting V1 subunit B2)
- B3GNT1
- BAG3 (BAG cochaperone 3)
- BASP1 (brain abundant membrane attached signal protein 1)
- C14orf132 (chromosome 14 open reading frame 132)
- C1orf116 (chromosome 1 open reading frame 116)
- CA12 (carbonic anhydrase 12)
- CANT1 (calcium activated nucleotidase 1)
- CCNA2 (cyclin A2)
- CCNB2 (cyclin B2)
- CD24 (CD24 molecule)
- CDC20 (cell division cycle 20)
- CDC42EP4 (CDC42 effector protein 4)
- CHERP (calcium homeostasis endoplasmic reticulum protein)
- CHORDC1 (cysteine and histidine rich domain containing 1)
- COIL (coilin)
- CRK (CRK proto-oncogene, adaptor protein)
- CTBP2 (C-terminal binding protein 2)
- CXCL5 (C-X-C motif chemokine ligand 5)
- CYP1B1 (cytochrome P450 family 1 subfamily B member 1)
- DDIT4 (DNA damage inducible transcript 4)
- DKK1 (dickkopf Wnt signaling pathway inhibitor 1)
- DNAJB1 (DnaJ heat shock protein family (Hsp40) member B1)
- EFEMP1 (EGF-like fibulin extracellular matrix protein 1)
- FASTKD5 (FASTK mitochondrial RNA regulator 5)
- FOXJ3 (forkhead box J3)
- FOXO3 (forkhead box O3)
- GATA2 (GATA binding protein 2)
- GPATCH8 (G-patch domain containing 8)
- H2AX (H2A.X variant histone)
- HEXIM1 (HEXIM P-TEFb complex subunit 1)
- HSPA8 (heat shock protein family A (Hsp70) member 8)
- HSPH1 (heat shock protein family H (Hsp110) member 1)
- ID3 (inhibitor of DNA binding 3)
- IKBKE (inhibitor of nuclear factor kappa B kinase subunit epsilon)
- IL32 (interleukin 32)
- IMP3 (IMP U3 small nucleolar ribonucleoprotein 3)
- IRS2 (insulin receptor substrate 2)
- KEAP1 (kelch like ECH associated protein 1)
- KIF20A (kinesin family member 20A)
- KRT7 (keratin 7)
- LITAF (lipopolysaccharide induced TNF factor)
- LRIG1 (leucine rich repeats and immunoglobulin like domains 1)
- MAK16 (MAK16 homolog)
- MAPK6 (mitogen-activated protein kinase 6)
- MAT2A (methionine adenosyltransferase 2A)
- MED1 (mediator complex subunit 1)
- MED17 (mediator complex subunit 17)
- MYC (MYC proto-oncogene, bHLH transcription factor)
- NET1 (neuroepithelial cell transforming 1)
- NFIB (nuclear factor I B)
- NFKBIA (NFKB inhibitor alpha)
- NGDN (neuroguidin)
- NKX3-1 (NK3 homeobox 1)
- NOP56 (NOP56 ribonucleoprotein)
- NUP62 (nucleoporin 62)
- PARP2 (poly(ADP-ribose) polymerase 2)
- PCGF2 (polycomb group ring finger 2)
- PDZRN3 (PDZ domain containing ring finger 3)
- PIP4K2B (phosphatidylinositol-5-phosphate 4-kinase type 2 beta)
- PLCB4 (phospholipase C beta 4)
- PLK1 (polo like kinase 1)
- PPP3CA (protein phosphatase 3 catalytic subunit alpha)
- PRP4K (pre-mRNA processing factor kinase PRP4K)
- PRPF4 (pre-mRNA splicing tri-snRNP complex factor PRPF4)
- PSMD11 (proteasome 26S subunit, non-ATPase 11)
- PTP4A1 (protein tyrosine phosphatase 4A1)
- RAB14 (RAB14, member RAS oncogene family)
- RBM12 (RNA binding motif protein 12)
- RNF139 (ring finger protein 139)
- RNMT (RNA guanine-7 methyltransferase)
- RPL39L (ribosomal protein L39 like)
- SIK1 (salt inducible kinase 1)
- SLC38A2 (solute carrier family 38 member 2)
- SMG8 (SMG8 nonsense mediated mRNA decay factor)
- SMNDC1 (survival motor neuron domain containing 1)
- SNAP25 (synaptosome associated protein 25)
- SOX4 (SRY-box transcription factor 4)
- TBP (TATA-box binding protein)
- TFAM (transcription factor A, mitochondrial)
- TIMM9 (translocase of inner mitochondrial membrane 9)
- TOB1 (transducer of ERBB2, 1)
- TSC22D1 (TSC22 domain family member 1)
- TSPYL1 (TSPY like 1)
- TSPYL4 (TSPY like 4)
- TXLNA (taxilin alpha)
- USP3 (ubiquitin specific peptidase 3)
- WTAP (WT1 associated protein)
- ZFP36L2 (ZFP36 like 2 zinc finger CCCH-type)
